Organism: Homo sapiens
Source: Harmonizome dataset CM4AI KOLF21J CRISPRi Gene Perturbation Atlas
Set type: gene perturbation
Association: gene-gene perturbation associations by differential expression of gene A following perturbation of gene B
Measurement: gene expression by RNA-seq

Increased expression (237):
KCNK9, MORN5, MYL10, KCNE1, DUSP9, LCN10, TDRD6, FCGR2A, CA7, KLK3, PRR29, PI15, HRH4, IDO2, FGD2, ABRA, DUSP13B, KIAA1755, LOC122526780, SPMIP7, SGCG, DIPK1C, CSF1R, C11orf42, TNFSF9,
PRR35, CHRNA10, GPR52, MS4A4A, WDR87, TXNDC8, RXFP2, OSR2, SLC5A1, TMPRSS4, SLC6A4, ARID3C, INHBB, AGTR1, SLC6A18, CELA3A, EPPIN, TAS2R13, OR5V1, OC90, KLLN, RPEL1, TPM2, OR1L6, OIT3,
GFI1, GABRA1, CEP295NL, CCL5, GSTM5, ACVRL1, DRICH1, NOD2, CRYGC, SPMAP2L, YIPF7, PROP1, CLDN16, GPR33, SLC2A2, ADRB1, OR1C1, XKR3, ZNF705G, GBP3, GBP6, CIMIP2C, TEX53, SYSRN, H3-7,
H2BW2, GK3, LORICRIN, IRAG2, CES4A, FAM228A, CCDC42, LTK, CATSPER1, LDHAL6B, CD79A, PSAPL1, FCGR2B, PTPRC, PCDHA6, HDC, MS4A6E, HAPLN2, AWAT1, DLK2, LRRC70, MFRP, OOSP1, TSPO2, SBSN,
CELA2A, EXOC3L4, SH3TC1, CFHR3, CIDEA, C2orf66, ADAM7, AKNAD1, C16orf78, NPHS2, IL36R, VWA3A, RAB40AL, PDK4, CTAGE4, CMTM5, OR3A1, KCNC2, OR6C74, APOD, IL17REL, CNTF, BTNL8, C20orf144, TBX1,
ZC3H11D, SLC38A3, CTRB1, CLEC1A, MYLK2, EFCC1, SLC25A31, C1orf105, CXorf58, IBSP, NT5C1B, EHF, FGG, ITGB7, ZC3H12D, GLRB, CLEC9A, CRHBP, PNLIP, DRC1, SLFN12L, MEIG1, IFITM10, PSD2, DHRS7C,
TSSK1B, STOML3, IRX1, ANKRD33, FITM1, OR5A2, MMEL1, ZC3H11B, OR51Q1, PRDM1, THEM5, HEPN1, PRND, TOPAZ1, RNF224, COL9A3, SHISA7, CNTN5, CYP4Z1, TTBK1, RPL8, PGCKA1, TMEM269, PRKD3, BHLHE41,
DHRS12, ANKRD40, SNAP91, CSPP1, ARPC1A, SIAH1, CAPN2, PHGDH, HLA-DQB1, LDOC1, EIF4A1, IAH1, ETNPPL, ANP32A, PDE7A, MICALL2, MIMS1, TMEM132D, GARRE1, CPT1B, SELENOH, VCX3A, GRIN2C, POLR3G, AP5M1,
REST, PPIL1, CIMAP2, PLAC1, UBE2L6, TTLL9, CIART, TRPV3, IQCJ, CNOT4, CCDC39, CLPSL1, BAMBI, ANKRD29, BRK1, THAP5, GPKOW, MRPS28, COA3, WDR7, COL13A1, DCTN4, TAF9, HECTD2, UBOX5,
ZNF507, SYNE4, PKN1, TELO2, POLR2F, CDH11, ABHD11, CBX6, CAVIN3, SEMA3G, LRP1B, API5

Decreased expression (120):
NPIPA7, GP1BA, GJA4, CLEC4G, GPR171, PNLIPRP2, COLGALT2, TUBB8, CCDC38, TMIGD2, SYCP1, SLC30A10, ACOT1, ZNF98, PTGER2, MYBPHL, TMC2, TNMD, HCRTR2, WNT5B, TLDC2, CD160, KIF1C-AS1, PIWIL3, HSH2D,
SPDYE12, NR1D1, LY6G6C, MYADML2, PHF24, RSPH4A, WFDC8, ACOX2, ATP2B3, NANOGNB, PABPC1L2A, CDHR2, BICDL2, NOS3, LYSMD1, AP3B2, PPIL2, NUDT19, NR5A2, SEC11A, NDST2, GFRA1, CLDN11, L3MBTL4, HRH1,
IGSF10, RGPD1, RNF112, FAM217A, SUV39H1, INPP5F, SRF, SNRNP35, BTBD7, HIF1A, NPB, APBB3, ZC3H11A, CBR3, GLIPR1L1, MSH6, TNRC18, PRRT1, PLCXD3, MUC1, OTX2, MYT1L, PALM, LBH, LTA4H,
GLG1, PTPRB, PKD1, TTLL5, IL34, PACS2, HSF2BP, TTC19, SEPTIN4, GSDME, ITGA7, DUSP5, KCNAB1, PRB3, CCDC68, LARP4B, EXOC5, KMT2E, GXYLT2, TPP2, NUFIP1, KLC3, PSMB9, ZNF691, PDE3A,
HMCN1, CUL7, SELENOI, NPSR1, STK26, IQGAP1, SOCS3, OSBPL3, PRP4K, TAF1A, MASTL, ITFG1, CADPS2, SNX12, CPT2, PPTC7, NPIPA5, AMPD3, LTBR, FIGNL1

Gene list: ATAT1
alpha tubulin acetyltransferase 1.  (NCBI Entrez Gene Database, 79969)
